Organism: Homo sapiens
Source: Enrichr library LINCS L1000 Chem Pert
Set type: genes differentially expressed after treatment with a drug or compound
Resource: https://clue.io/

Up-regulated or higher (18):
- EDF1 (endothelial differentiation related factor 1)
- DICER1 (dicer 1, ribonuclease III)
- PRDX6 (peroxiredoxin 6)
- ATP9A (ATPase phospholipid transporting 9A)
- NAXD (NAD(P)HX dehydratase)
- CBFA2T2 (CBFA2/RUNX1 partner transcriptional co-repressor 2)
- CACYBP (calcyclin binding protein)
- NOTCH1 (notch receptor 1)
- NPM1 (nucleophosmin 1)
- DNAJC4 (DnaJ heat shock protein family (Hsp40) member C4)
- PPIL2 (peptidylprolyl isomerase like 2)
- CIZ1 (CDKN1A interacting zinc finger protein 1)
- COPZ2 (coat protein complex I subunit zeta 2)
- DPYD (dihydropyrimidine dehydrogenase)
- DSG2 (desmoglein 2)
- CR2 (complement C3d receptor 2)
- HHEX (hematopoietically expressed homeobox)
- CLTA (clathrin light chain A)

Down-regulated or lower (21):
ATP8B2, AURKA, CD47, CDK10, CTTN, FAM234B, HIC2, IFT74, KAT7, KHDRBS3, PGAM1, PIP4K2A, PRY, SMAD3, SMYD3, ZNF839, ZNF84, ZNF93, ZNRF4, ZP2, ZRSR2

Gene set: CPC005 MCF7 6H-metixene hydrochloride-10.0
